CA-37-NI01_1uM
Homo sapiens, Harmonizome dataset NIBR DRUG-seq U2OS MoA Box Gene Expression Profiles

Dose=1uM, 6-cyclopropyl-N-[(4,6-dimethyl-2-oxo-1H-pyridin-3-yl)methyl]-1-propan-2-ylpyrazolo[3,4-b]pyridine-4-carboxamide, PRC2/EZH2;EZH2 targeting EZH2 (Novartis, 9269197)

Link: https://pubchem.ncbi.nlm.nih.gov/compound/9269197
Set type: drug perturbation
Association: gene-drug perturbation associations by differential expression of gene following drug perturbation
Measurement: gene expression by RNA-seq

Increased expression (3):
LSM7 JPT1 RPL35
